# LJP006 HS578T 24H-GSK-1059615-0.37

Organism: Homo sapiens
Source: Enrichr library LINCS L1000 Chem Pert
Set type: genes differentially expressed after treatment with a drug or compound
Resource: https://clue.io/

Up-regulated or higher (56):
ABCC3, ACTA2, ADIRF, ADO, ANGPT1, ANGPTL2, AREG, ARID5B, ATP1B1, BRD2, BTG1, CADM1, CD46, CPE, CTSH, DICER1, DLK1, FABP4, FAM114A1, FN1, FOXO4, G0S2, GATA6, GLUL, GPX3,
GRB7, GRN, GSE1, IFI6, IGHM, INHBB, IRS1, KRT23, LDLR, LTBP3, MTSS1, NGRN, PEG10, POSTN, PROM1, RARRES2, SAT1, SCYL3, SDC2, SEMA3C, SERPINE1, SERPINF1, SH3BGRL, SIDT2, SLC1A1,
SLC38A1, SPATA20, ST6GAL1, STAR, TXNIP, VCAN

Down-regulated or lower (65):
RFC3, MCM4, RFC2, MCM5, CENPU, MSH2, RRM1, CDC6, CDK2, CENPN, RFC5, MCM6, CCNA2, DTL, MCM10, ORC6, ATAD2, PLS1, RAD51, TIMELESS, KLF4, KIF18B, MELK, ENPP2, NDC1,
ASF1B, CDC25A, TRIM16, SHCBP1, BNIP3, CXCL8, PRPF4, ERAP2, GRIA2, MMP12, PCLAF, FEN1, BRCA1, GINS2, ECT2, CTBP2, HK2, STC1, SMC2, MPPED2, PBK, ESR1, ANP32E, MYBL2, LMNB1,
DCK, GINS3, ZWINT, SRGN, RRM2, GINS1, MCM3, LTF, POLE2, LEF1, MLLT11, EPHA3, CEP55, PRIM1, SUV39H1
